Gene set: Laudanosine
Species: Homo sapiens
Database: Enrichr library LINCS L1000 Chem Pert Consensus Sigs
Set type: genes differentially expressed after treatment with a drug or compound
Resource: https://maayanlab.cloud/sigcom-lincs/#/Download

Up-regulated or higher (247):
CXCL11, HAT1, EIF2S3, CD93, ADIPOQ, PTHLH, LAMP3, TSPAN13, PDGFRL, FST, HOXA5, ADAM10, PLTP, GINS1, GNG11, CSTA, GPNMB, LSM2, TFEC, APOM, CCNE2, CTSH, DKK1, PDP1, PLXNC1,
SAT1, TNS3, KRT6B, RNF167, SFN, ADIRF, RUVBL1, PRDX4, RMI1, CDCA4, RGCC, TP63, SRPX, BZW2, FABP5, SNRPG, ARHGAP15, SMC1A, EIF5A, FASN, PTGER4, ASPN, EFNA1, AQP3, GZMK,
KANK1, CENPB, IDO1, MECOM, PDCD4, LAPTM4B, SLAMF7, LAPTM5, SNAI2, ESR1, ASPA, FZD6, NRN1, AKR7A2, DKK4, MYO1B, TMOD3, PMM2, APOL3, RAB25, AREG, CA2, MT2A, ABCA1, LTBP2,
EEF1E1, GZMB, GATA3, NDUFB1, LAMC1, BANF1, CTNND1, CHRDL1, ITGA6, TCTA, KRT17, THBS1, GNA15, HLA-DQA1, C3, SOX17, FABP4, RFTN1, PLS3, CAVIN2, GJB1, EPB41L4B, CXCL14, GUCY1A1, GBP1,
IFNAR1, TGFBR2, CCN5, LRRC15, MT1X, LAGE3, JAG2, MFNG, SCD, FCGRT, HSD17B11, KRT6A, SYNGR3, RNASE1, TIMM9, S100A7, LPL, GGH, GZMA, NTRK2, CBFB, CRYL1, GIMAP5, MAST4, AK4,
ITGAV, PBK, CCL19, CTSK, PLEKHA5, ITPRID2, SERPINB2, APOD, SLC37A4, CLEC2B, TMEM14B, PRELP, CXCL9, TAX1BP3, NEDD9, SPTSSA, PUDP, RBX1, CHST1, FARSA, SORBS1, ERAP1, CRABP2, CDH5, OLFML3,
EMCN, DPT, CALML3, FEZ2, C1QBP, EPHA3, SPINK2, DCN, SRC, HTRA1, CA12, PON3, GTPBP8, ECPAS, OLFML2A, ELMO1, S100A2, CST7, TACSTD2, ZFAND1, TIE1, SERPINI1, GSTO1, KRT13, GPR171,
CYP27B1, RGL1, CILP, PCK1, DDT, CSF2RB, PTPRZ1, DCLK1, SERPINA1, SLC39A8, ID1, PTGER3, SPARCL1, SFRP4, OLFML2B, ARHGDIB, KRT14, AQP1, CD34, ADGRG6, SCUBE2, CD163, FRMD4B, CXCL10, FN1,
VWF, SCYL3, CAMK2N1, CALM3, KRT5, CALR, SST, RDX, FMO1, MELK, TSPAN14, IFI27, CD36, AHNAK2, TFAP2C, COMT, CDH1, CCN2, TNFSF4, MBP, ALCAM, CDK4, CCNB1IP1, OSBPL3, PGC,
CAV1, CLCA2, ADAMDEC1, PSMF1, ECM2, MREG, CXCL2, MT1H, MMRN1, SERPINA6, ADH1B, ABL1, COL15A1, F2RL1, IMPDH2, SERPINF1, AHCY, RASSF2, VAMP8, MCTS1, ERG, MT1G

Down-regulated or lower (246):
AAMDC, ABCC3, ABHD11, ACTA1, ACTC1, ACTN2, ADCY9, AGTPBP1, AHNAK, ALDH3A2, ALOX5, ANKRD10, ANXA6, AOC1, ARGLU1, ARHGEF18, ARID4B, ASNS, ASS1, ATP1A2, ATP6V1D, ATP8A1, BANK1, BEX1, BIN1,
BLVRB, BPGM, C5AR1, CACNA1D, CAMP, CANT1, CAP2, CAPN2, CBS, CCDC88A, CCNG2, CD55, CDA, CDC34, CDC42, CDC42EP3, CDC45, CDH17, CDH2, CDK5RAP3, CDV3, CEACAM5, CEACAM6, CEACAM7, CHGB,
CITED2, CKM, CLC, CLGN, CNR1, COL4A3, COLEC12, CP, CRISP3, CRYAB, CTSA, CUX1, CXCL8, CYP3A5, DAPK1, DDAH1, DDX3Y, DHRS2, DHRS9, DMTF1, DTNA, DUOX2, DUSP1, DYNLT3, ECHDC2,
ECI1, EEF1A2, EIF1AY, EMP3, EPHB6, EPN2, FADS1, FADS3, FAM117A, FCGR2A, FCGR2B, FCGR2C, FDFT1, FGF2, FHL1, FKBP14, FOXF1, FOXO3, GABRE, GCNT3, GNE, GOLGA8A, GOLM1, GSTT1, HEPH,
HERPUD1, HMG20B, HMGCS1, HMOX1, HSPA5, HSPA8, HSPA9, HSPB8, IFI30, IGFBP5, IL7R, IMPA2, INSR, ITGAM, KBTBD11, KDM5D, KLF2, KLF4, KLF6, KLHL41, KLK11, KRT20, LCN2, LGALS3, LGALS4,
LIMCH1, LITAF, LPCAT1, LRRC59, LYZ, MAMLD1, MAP1LC3B, MAP3K8, MAST2, MCOLN1, MDFIC, MGP, MICALL2, MKNK2, MUC2, MUC5B, MXI1, MYBL1, MYL2, NAMPT, NBPF10, NEFH, NELL2, NPEPPS, NPTX2,
NREP, NTS, NUDT11, NXF1, OLFM4, OPN3, OSBPL1A, P3H2, PAK1, PAPSS2, PCNA, PDIA3, PDLIM3, PDZK1IP1, PGBD5, PGGHG, PHF1, PHLDA2, PLA2G2A, PLCB4, PLCE1, PNISR, PNKP, PNMA2, PPME1,
PPP1R9A, PPP2R5E, PROCR, PSAP, PSD3, PTPN2, PTPRN2, PTX3, RAB11FIP1, RAP1GAP, RARRES1, RASA4, RBM47, RBP1, RHOB, RIOK3, RNASET2, RNF128, RORA, RPS4Y1, RSRP1, RTN2, RTN4, S100A12, SDC2,
SERPINE2, SLC16A4, SLC1A1, SLC25A37, SLC38A1, SLC4A4, SLN, SLPI, SPINK4, SPSB3, SRRM2, SRSF5, STUB1, SULF1, SYNC, TAX1BP1, TCN1, TENM3, TFF3, TIMM17B, TMEM131L, TMEM158, TMSB15A, TNFRSF11B, TNNC2,
TNNT1, TOB1, TOM1L1, TPK1, TREM1, TTN, TUSC3, UBE2H, UBE2I, UCHL1, UCKL1, UGGT2, VCAN, VEGFA, VPS28, WDR45, WNT5A, XYLT1, ZBTB18, ZNF83, ZNF91
